BRD-K71489689_2-(4-(tert-butyl)benzamido)-4,5-dichlorobenzoic acid KUC107686N_A549_24.0_h_10.0_um
Homo sapiens, Harmonizome dataset LINCS L1000 CMAP Signatures of Differentially Expressed Genes for Small Molecules

Set type: small molecule perturbation
Association: gene-small molecule associations by differential expression of gene following small molecule perturbation
Measurement: gene expression by L1000 assay

Increased expression (48):
FST, FBN2, PHGDH, FHL1, RPL10, FOSL1, KDM7A, 1060P11.3, POLR2I, SFRP1, EZR, HEBP2, LAMA4, SOBP, PCP4, MXI1, CD34, CST6, H1-0, SERPING1, ITGA5, CRISP3, TOPBP1, ABCG1, PCOLCE2,
MAGEA12, ENPP2, RBP4, SNX7, CEBPG, GHR, RAMP1, SERPINA1, IL1R2, GADD45B, TF, COX7A1, FN1, SPATS2L, MAGEA3, MAGEA6, PLCB1, CALR, KRT19, AKAP12, TRIB3, FGB, STC1

Decreased expression (114):
MAPK1IP1L, XPO1, G3BP2, VLDLR, PPIG, ZFP36L2, HAT1, NUCKS1, CPM, PEG10, ADI1, TFRC, VAMP1, MSH6, BPTF, CCND3, HSP90AB1, DUSP10, SMAD3, CYP1B1, ELP1, ATP6V0B, DDX17, CSRP1, PIN1,
SYBU, HOXD1, UGCG, CD38, KYNU, ABCC3, KIF2C, OLFM4, SLC25A4, PLS1, NUP62, MYCBP2, NEFH, TMEM14A, DNAJB1, SULT1C2, RAB14, SPEN, KTN1, LHFPL6, IFT25, LUC7L3, FBXO21, HPGD, CITED2,
CCN1, CDK4, DLGAP5, OSBPL8, CRIM1, TUBB2B, THUMPD1, MRPL19, RALA, TMEM106B, ABHD4, SMS, SGK1, C6orf62, HSPH1, SSR1, VAMP8, RRP1B, BMP2, SEMA3C, TXNDC9, PRPF4, SLC25A13, PTP4A2, AQP3,
PTGER4, PIR, TOP2A, IFNGR1, STS, PLAC8, NKTR, PPARG, HCCS, GTPBP8, WASHC4, ELOVL5, CTH, TSPAN8, RBM47, SFN, LGR4, PRKCI, PTGDS, HSPA8, DCK, TBC1D9, IL18, CLIC5, IRS1,
AHR, MARCKSL1, GCLC, LYPD1, EIF1AX, NAT1, WT1, MARCKS, RAPGEF2, SLC26A2, SLC75A1, CCNB1, ATP6V1A, KDELR2
